# PDRG1

Organism: Homo sapiens
Source: CM4AI KOLF21J CRISPRi Gene Perturbation Atlas, Harmonizome

Up-regulated genes (248):
ACTL8, ADAMTS3, AGAP2, AKNAD1, ALKBH3, AMIGO1, APC2, APEX1, APLF, ARHGAP20, ARHGAP30, ARHGEF28, B4GALNT2, BNIP5, BTG4, C2CD4A, C2orf81, C8orf74, CACNA1I, CACNG2, CAPN14, CCDC78, CD48, CD79A, CEACAM20,
CENPL, CEP15, CER1, CFAP99, CHRFAM7A, CHST10, CIB4, CLDN14, CLDN16, CLDN9, CLEC12A, COL17A1, COP1, COX6A2, CRIP1, CRYBA1, CRYGA, CT55, CTNS, CXCR5, CYP3A4, DDX4, DHRS9, DIRAS3, DKK2,
DNAAF3, DNAJB4, DPY19L3, DRC1, DRD2, DRP2, EFCAB12, ENPP6, ENTHD1, EPHB3, EPM2AIP1, ERFL, ERICH4, ERVV-1, ETV2, EVI2A, F5, FAM153A, FAM76A, FAM90A26, FATE1, FETUB, FIBIN, FOXE3, FOXP3,
FYB2, GATA3, GDF9, GFY, GIPC1, GIPC3, GLB1L2, GMNC, GNPDA2, GP2, GPBAR1, GPR20, GPR50, GPR61, GPX2, GRIA4, GRM2, GUCA1C, H1-2, H4C14, HAPLN2, HAS1, HIPK2, HLA-DOB, HLA-G,
HTR1E, HTRA3, ITGA11, IZUMO4, KCNA5, KCNA7, KCNJ15, KCNRG, KHDC1L, KLHL1, KLK12, KMT5A, KRTAP13-4, LAMA2, LAMC3, LCN2, LHX2, LILRB3, LRRC10B, LRRC43, LTA, MAMLD1, MAP3K7CL, MAP7D1, MATR3,
MBOAT4, MBTPS1, MCEMP1, MEPCE, MITD1, MTMR1, MXRA5, N4BP3, NANOS2, NAT16, NCF2, NDUFA1, NEIL2, NEMF, NFKBIA, NFYB, NIM1K, NRROS, NTRK1, NUTM1, NUTM2D, OAZ3, OLFM3, OPN1SW, OPRL1,
OR13C4, OR4D9, OR9H1, P2RY6, PAGE4, PCDHAC1, PCDHB7, PCDHGA5, PDPN, PGR, PIGZ, PNLDC1, POPDC2, PRDM9, PRMT3, PSEN1, PSG11, PSG3, PTAFR, PUS10, RABGGTA, RAG2, RAMACL, RBBP8NL, RBM44,
REN, RIPK4, RNASE1, RNF167, RNF207, RPS24, RTL5, SCN10A, SCNN1D, SEPTIN12, SERF1A, SERTM1, SH3TC1, SHISA4, SHMT2, SI, SIGLECL1, SIM1, SIX6, SLC22A16, SLC24A5, SLC28A3, SLC2A5, SLC38A8, SLX1A,
SMIM28, SMIM31, SNRPD3, SOX14, SPNS2, SPX, SYCP1, TAS1R1, TAS2R19, TBATA, TBXA2R, TEDC1, TENT5A, TENT5C, TLR9, TM4SF19, TMA7, TMEM41A, TMIGD2, TMPRSS15, TOMM40L, TPPP2, TRAPPC1, TRIM60, TRIM73,
TSPAN32, TTF2, TTLL13, TUBA4B, UBE2Z, UBOX5, ULK4, UPF1, USP26, VIT, VTA1, WASF1, WNK4, YPEL4, YTHDF1, ZAR1L, ZCCHC12, ZDBF2, ZFP92, ZNF222, ZNF763, ZNF99, ZSCAN22
